# IRF8 KO MOUSE GSE24972 CREEDSID GENE 2997 DOWN

Organism: Mus musculus (genes given as human orthologs)
Source: ChEA3 benchmark signatures
Content: genes that go down after a single transcription factor is knocked out, knocked down or overexpressed (GEO study)

Genes (177):
ABHD2, ACBD5, ACKR2, ADPRM, ALG8, AMELX, ARHGAP35, ARL9, ARNT, AS3MT, ATL3, ATP5IF1, B3GALT2, B9D2, BCL9, C1GALT1C1, C3AR1, CACNA1E, CALR, CARMIL1, CCNYL1, CDK6, CEACAM1, CERKL, CFAP97,
CHIC1, CLEC12A, CORO2A, CST3, DDX3Y, DNAJC1, EFCAB14, EIF2AK2, EPS8L1, ERLIN1, ESCO1, F9, FAABTP, FBXO48, FGF7, FKBP2, FNDC3A, GAPT, GBP4, GDPGP1, GML, GNPNAT1, GPR21, GSAP, GTPBP10,
GTPBP8, GVINP1, HELLS, HEPACAM2, HIVEP2, HSD17B12, HSDL2, HSPH1, HUS1, IFITM3, IFT140, IFT27, IL18, IL5RA, IL9R, INPP4A, IPCEF1, JADE3, KBTBD7, KCTD4, KDM5D, KLHL27, KMO, KYNU, LACC1,
LCMT2, LGMN, LILRB4, LMBRD2, LRRK2, LY6D, LY6E, LY6K, LYNX1, LYRM4, MAGT1, MCCC1, MCTP2, MCTS2, MFHAS1, MIR10A, MIR142, MIR15B, MIR202, MIR24-1, MIR302A, MIR30E, MIR363, MMD, MND1,
MPEG1, MRPL58, MX2, MZT1, NAB1, NBAS, NTAN1, NUDT1, OAS2, OCRL, OSGIN2, PARP8, PCGF1, PDCL, PFKFB2, PGM2, PIK3R3, PLEKHA1, PLPP3, POP5, PRDX2, PRIMPOL, PTAFR, PVT1, PYHIN1,
RAB11A, RASGEF1B, RFESD, RGS10, RNASE6, RNF213, RSU1, RTP4, S100A11, SAMD9L, SBSN, SEC61A1, SEMA5A, SIDT1, SLC1A5, SLC25A11, SLC35D2, SLC4A7, SLC5A3, SLFN5, SNORA20, SNORA23, SNORA31, SNORA61, SNORA75,
SNORD103C, SNORD14E, SNORD15B, SNORD35A, SNORD42B, SNORD52, SPIC, STK3, STMN1, STX19, STX7, SUV39H2, TBCK, TET2, TMEM256, TMEM260, TRIM5, TRIM62, TSPAN32, UBXN2A, UTY, VPS26C, XKRX, XRN1, YARS2,
ZC3H12C, ZMAT1
